Organism: Homo sapiens
Source: Enrichr library Disease Perturbations from GEO
Set type: genes differentially expressed in disease samples or models against controls
Resource: http://www.ncbi.nlm.nih.gov/geo/

Up-regulated or higher (336):
ABCA1, ABHD2, ABLIM3, ACKR1, ADORA2B, ADPRH, AEBP1, AFAP1L2, AGAP7P, AIF1, AIF1L, AMD1, AMY1A, AOC3, APBB1IP, APOC1, ARFIP2, ARHGEF10L, ARID4B, ARPP21, ARSD, ASCL1, ASIC2, ATL1, B4GALT2,
BASP1, BCHE, BSDC1, BST2, BTBD17, C1QB, C1QC, CABIN1, CABP7, CACNA1E, CAMK2D, CAMKK2, CAMKV, CARHSP1, CBLN1, CBX5, CCDC69, CCDC90B, CCL20, CCN3, CD14, CD84, CDK6, CEMIP, CERS6,
CHRNB1, CIB2, CLIC1, CNR1, COL20A1, CORO1A, CRIP2, CRYZ, CSF1R, CSPG5, CTSH, CXCL16, CYBA, DCP2, DDAH2, DDOST, DENND2A, DFFA, DGCR5, DIXDC1, DLL3, DNAJB14, DPYSL3, E2F3, ECRG4,
EFNB3, ELP4, EPHB1, EPHB6, EPHX4, EPN2, ERBB2, ERC1, ERG28, ETV2, FAM107A, FAM161A, FAM167A, FAM181B, FAM229B, FAT1, FBLN2, FBXL7, FCGBP, FGF12, FKBP2, FNBP1L, FOXO4, FRRS1L, FSHB,
FXR2, FZD9, GABRB1, GAP43, GAREM1, GLIPR2, GMFB, GNAI2, GNG11, GPC2, GPRIN1, GRB2, GRIN2B, GRK5, GSDME, GSK3B, GSTZ1, H1-10, H2AC20, H2AC25, H2BC12, H2BC21, H2BC5, HAVCR2, HCST,
HDAC1, HERC5, HES6, HEY2, HIPK2, HLA-DMA, HLA-DMB, HLA-DRA, HNMT, HNRNPA3, HNRNPUL2, HOOK1, HOPX, HS3ST1, HSPA1L, HSPB1, ICAM1, IFI44L, IFIT1, IFIT2, IFITM2, IFITM3, IMPDH1, INSM1, ISG15,
ISOC1, ISOC2, ITGB2, ITGB5, JOSD2, JUN, KCNF1, KCNIP3, KCNIP4, KIAA0319, LAMP5, LANCL2, LGI4, LILRA4, LRRC4C, LRRCC1, LY6H, LY96, LYPD1, MAL2, MAPT, MCOLN1, MDK, MED13L, METRN,
MFGE8, MIS18BP1, MRM2, MT2A, MYDGF, MYOZ3, MYRIP, NBPF10, NBPF9, NCAN, NCAPD2, NDP, NDRG2, NECAB3, NECTIN3, NELL2, NES, NEU4, NEUROD2, NFIB, NGFR, NLGN3, NR1D2, NR2F1, NREP,
NTM, NTNG1, NUDT11, NUDT14, OLFM3, OLIG2, OLR1, OXSR1, P2RY10, PACS1, PAK5, PAQR6, PDE4DIP, PDGFRA, PDK2, PES1, PHLDA1, PICALM, PLCB4, PLCH2, PLEKHM1, PLK3, PLPPR1, PLTP, POLE4,
PPP1R1A, PPP5C, PRDM10, PRKAR1A, PRMT2, PRR15, PTGR1, PTMS, PTPN5, RAB5A, RAP1GDS1, RARRES2, RASSF2, RERG, RGS17, RHNO1, RNASET2, RNF38, RORA, RPRML, RRAGD, RRP7A, SBDSP1, SCG3, SCN3B,
SFMBT2, SFRP1, SH3BP5L, SLC27A4, SLC35F3, SLC39A7, SLC8A3, SLCO3A1, SLF1, SLX4IP, SMARCB1, SNAP29, SNCA, SNHG5, SOBP, SOX18, SOX4, SP110, SPAG16, SPHKAP, SPIN1, SPIN2B, SPINDOC, SPON1, SPP1,
SRCAP, SSBP4, STARD13, STMN4, SYMPK, SYNPR, TBC1D23, TCEA3, TCFL5, TGM2, THNSL2, TIA1, TIAM1, TIMM10, TIMM13, TIMP2, TKT, TLE1, TMED9, TMEM108, TMEM158, TMEM35A, TMEM74, TMEM98, TMOD1,
TMSB10, TNPO1, TNS3, TP53TG3, TRIB3, TRPC5, TRPV1, TSPAN14, TSPAN33, TSPO, TSPYL4, TTC38, TYMP, TYMSOS, TYROBP, TYW3, UNG, UXS1, VAMP8, VAPB, VPS37D, VRK3, WAS, WDR41, WDR70,
WFDC1, WWC1, XAF1, XKR4, ZCWPW1, ZEB2, ZFP36L1, ZNF428, ZNF467, ZNF91, ZRANB1

Down-regulated or lower (264):
FRMPD4, LPL, OGDHL, SLC20A1, GOLGA8B, NEFH, IDH3G, FLYWCH1, KCNAB1, PSD2, ARHGAP32, GPR83, COL7A1, NEFL, TMEM175, MYL5, CORO6, PAGR1, GAA, KLF13, SCG2, RAP1GAP, HEY1, MFSD11, NKTR,
FAM43B, SLC39A14, CCN2, INPP5A, CACNA2D3, COL4A1, DNASE1L1, SF1, CLK4, IGFBP7, HBA2, RAI14, TARBP1, HERC3, ABLIM2, SPRY4, NTSR2, FOS, CCDC184, MAN2C1, SSH3, BHLHE40, SRSF11, CAMK1D, ASIC3,
ACADVL, KCNH3, ULK1, NBEA, VAMP1, ELMOD1, MYH11, TPM2, ACTR1B, ACOT1, MUTYH, LAMB1, LPCAT4, PUS1, RCCD1, ABCC8, CD24, C6orf136, NCS1, TRABD, SYTL2, PTCD1, CDR2, TAF1C, SLC32A1,
ENTPD6, CERCAM, GPC5, TMEM145, SNRNP40, SLC6A17, SHD, PTCHD1, PIGZ, DCLK1, EXOSC10, ZNF540, AKR1C2, STK36, ACKR3, CPNE6, MEG3, KIT, RASSF7, SERTAD4, RYR1, RPS4Y1, LOC613037, ANKZF1, HAPLN4,
LIAT1, CAMK2A, APP, CPLX2, BRICD5, LMCD1, GSTM5, CBS, SNCG, PAK6, RPL14, PCID2, ARMC12, SDC4, CCZ1B, CEP95, ZFP36, CNNM1, GJB6, STEAP2, IDH3A, AP1G2, CACNA1G, AMY2B, LAMA5,
RYR3, ASMTL, IL10RB, SRPRA, DYNC2I1, VARS1, MAPK8IP1, SLC25A3, NRBP2, NPIPA1, KDM5D, PTPRM, CENPT, ZBTB16, EML3, FLII, RPS4Y2, CNTN3, ASS1, ATP1B1, ACTA2, ADIRF, AACS, SLC25A18, MAP3K6,
TRAP1, KYAT3, DNAJC10, PCSK7, NDUFS7, MIX23, AKAP17A, CYP2J2, SLC9A1, RHBDL3, CES4A, CIRBP, FAM174B, HIVEP1, CD44, ALG11, RELL2, PRKCG, NR4A2, GPAT3, CDK5RAP3, SLC7A2, FAM162A, NSG1, ZGPAT,
PVALB, MT1X, HBB, RHOT2, INPP5E, AQP4, SPATA2L, HAGH, BCL6, ZNF365, MGP, PAMR1, GNPDA1, RGS11, CYP2E1, PYGB, MUM1, GAD1, CABP1, PENK, NPLOC4, PNPLA7, VIP, NISCH, SLC29A1,
DNER, SKAP2, ITPR1, ENTREP1, GPIHBP1, TAGLN, RCOR2, ALDH1A3, ALDOC, HSPA1A, MFF, KIAA0513, PCDHB4, FNDC5, HARS1, AHI1, NOL12, VWF, PCP4, PFKP, JMJD7-PLA2G4B, PKD1, IFFO1, ITPKA, KCNH2,
DRC4, ZDHHC11, NUP93, COL6A1, CDKN1A, CHN1, QSOX1, NPHP3, DST, ETS2, RGS12, IGFBP5, MYOM2, LIME1, CEMIP2, NPEPL1, CHFR, CHD5, LRIG1, NR3C2, LARGE1, SCPEP1, RSRP1, GBE1, IER5,
ICMT, ECHDC2, TUBGCP5, BHLHE22, RGS2, CCDC149, DUSP1, RAB26, ADHFE1, CPLX3, CA8, VGF, HSPA1B, CENATAC

Set: autism spectrum disorder DOID-0060041 human GSE28521 sample 1039
Study: GSE28521
